# CRCGN016_MCF10A.WT.HP_24H:F14

Organism: Homo sapiens
Source: Harmonizome dataset Carcinogenome Chemical Perturbation Carcinogenicity Signatures
Set type: small molecule perturbation
Association: gene-small molecule perturbation associations by differential expression of gene following small molecule perturbation
Measurement: gene expression by L1000 assay

thiram 33.32 um perturbation at 24 h in MCF10A.WT.HP (Carcinogenome)

Increased expression (486):
CEMIP2, KIT, WIF1, GADD45B, FOS, ID2, HSPA1A, NUP93, HMOX1, TRIB1, PMAIP1, CXCL2, COMP, DNAJB1, EGR1, AGR2, HSPA1B, UGDH, CADM1, GATA2, TUBB6, ADRB2, TIMM22, DUSP11, SERPINE1,
HERPUD1, IER2, COL4A1, INPP4B, MAPKAPK5, IL1B, HSPA6, DNAJB2, H2BC9, ABHD6, TGFB1I1, FHL2, ID3, JMJD6, FOSB, CCL3L3, BZW2, BAG3, IER5, MMP1, ID1, GADD45G, PPY, IBSP, BAMBI,
MARCO, PTGS2, TPM1, SLC35B1, DLX5, SART1, CD83, CCL4, PPP1R15A, MRPL18, TPST2, MSX2, MVP, LGMN, H2BC4, ALAS1, SH3BP5, MYL9, PDE8B, ADRM1, AMIGO2, JUN, VEGFC, PSMD2, PLEK2,
CCDC92, NALF1, LOC102724023, ECH1, ACTG2, TBX3, H2BC3, IGFBP3, ALDOC, DRAP1, SH2D2A, AVEN, SPHK1, INHBA, TBPL1, GALNT10, FZD1, EDN1, RGS16, ZC2HC1A, SLC16A2, FGFR4, HYI, H2AC7, PKIA,
PDCL3, DNAJB4, BCOR, FAM50A, IFNG, CA6, SMAD7, RAI14, GADD45A, UCHL3, PDIA5, EGR4, C2CD2, ANXA8L1, CXCL3, NGRN, PZP, RMC1, RAB21, H3-4, SMIM29, HYOU1, CBR3, TMEM101, H2AC4,
TUFT1, PSMC3, NANS, PTPRC, MICB, ZNF331, THUMPD2, PLA2G15, FGF5, ANKRD1, ZRSR2, CDKN2AIP, IKBKE, SH2B3, EBNA1BP2, FOXF2, SHBG, NFKBIB, STIMATE, H3C7, SMAD9, PLCB4, NACAD, FRS2, DOK2,
STIP1, TNFRSF11A, SLC13A4, FNBP1L, LOC102724428, AMBN, TCP11L1, RGS2, CORO1A, PERP, GJA1, H2BC14, H2BC12, CITED2, SKIL, HBEGF, H3-3B, SAMSN1, VAMP8, ACTC1, DHRS2, KLF10, GBX2, CNN1, EIF2B2,
TEX14, SLC10A3, DCTN1, HOXB13, ARPC2, VCPIP1, PTPN21, EOLA1, FOXL2, PTPRK, AFF4, FCGR1A, THSD1, THSD7A, CAB39L, SCCPDH, FGF3, SNAI1, PAPSS1, ERG, NUAK1, CTLA4, RPS6KA6, CCDC86, THBD,
CALML5, SEC61B, ALOXE3, HSPA5, TCP1, PFKFB3, SDF2L1, COL9A3, NAGK, LRRC59, GNL2, RNASEH2A, DLX2, CHST11, SMR3A, SNAI2, NUP58, SGCA, PTK7, RAB3B, INA, RAP1A, LOC102724594, DDX41, CYTIP,
HSPH1, RASL10A, CYP2C19, SSTR1, EN2, DNASE2B, CTSZ, KRT34, PTPN1, ZNF34, MYH9, GHRH, LAP3, ILKAP, LPO, DNAJC2, SMIM40, DLL3, TMEM143, DNAJA1, GBP2, DOT1L, YEATS2, RBM6, CRISP3,
PTHLH, TMEM132A, CD69, ARHGEF26, TSHR, GGTLC1, VSIG4, SYNC, BRMS1L, RNASE7, KRTAP1-3, PAX7, ENPP1, HBZ, WDR4, RNFT1, DLX6, CTSL, ZBED2, P2RX4, SLC31A2, CDKL1, PHLDA2, EN1, SAP30BP,
MN1, LAGE3, GLT8D2, NAALADL1, POGLUT2, RNF113A, THBS1, DNASE1L1, HPGDS, IL10RA, ADAM11, H1-5, POPDC2, H2BC5, PPM1E, GPRASP1, CCNE2, BARX1, POLR3C, CNTN1, FCN3, H1-3, FXYD6-FXYD2, IL22, GNA14,
ZNF532, ZNF682, KRT83, SH2D3C, SLC25A13, LSR, ADM, AKT1, ABCA1, SLC4A1AP, DPP3, GPRC5D, PLAU, LBP, PDE10A, NUDC, ANKRD44, ABL2, MYO19, PLEKHA5, MEX3D, IRS1, CRX, HHEX, RAB15,
NKX3-2, DUSP28, DUSP12, C3AR1, FARP1, CLEC5A, SMCO4, CRABP1, XCL1, LALBA, CDK2AP2, DUSP7, ELAPOR1, HABP2, SMAP1, VENTX, GCNT1, EIF5A2, CRELD2, NCK2, FGF20, ADAMTS6, PLA2G2E, CD101, MMP24,
TPO, CEP131, CSRP1, TRIM36, FOSL1, LRTM1, KLF11, KANK3, LRRC15, DDX49, GNB5, PKP1, TUBA4B, KRT35, RNF115, DKK4, ZNF549, SUPV3L1, FMNL3, AGER, UBE2A, PODNL1, STX3, KMT5A, PLIN2,
MICAL2, FRMPD1, PYGO1, NTN3, SLC38A12, TACR3, MTSS1, H2BC17, MANF, KPLCE, DGUOK, GAGE1, CHRM3, CSF2, H2BC11, DUSP14, WWC2, UCMA, ZIC1, CBARP, OTUB2, PDIA6, YBX1, DNAJC17, PLA2G7,
GNG11, ICAM4, MPL, DNMBP, SIM2, SLAMF8, TMEM51, CDCP1, LAG3, RXFP3, SLC5A4, CREB3L1, ACVRL1, COPS6, CSRNP2, ARPC1B, CNMD, LRCH1, MSMB, TDRKH, COL10A1, KISS1, AANAT, RAB1A, TIMM50,
NRG1, DCC, PRAMEF10, EPHA7, STYXL1, BRSK2, GABPB1, MAF, TSPAN13, GPR3, H1-4, HTATSF1, CCR5, NR4A2, TMEM204, HTR3B, RNF25, GUCY2F, KIF26B, ELMO1, HNRNPH3, JCAD, ZC3H7A, EMILIN2, COMMD9,
COL13A1, ADAM19, DOCK2, CAV1, MYBL2, UPK2, SMURF1, NTAN1, PDZRN4, POP7, RGCC, HAND1, VSTM4, PAX8, CDC25A, FOXB1, EDN3, TRPC7, P4HA2, DOK4, CLTB, SLC25A14, MUC7, RPS6KB1, TNF,
ASXL3, TBCB, PHACTR2, AUP1, NEUROD1, PPDPF, ATP1B4, AARSD1, GDI1, PSMD9, RFNG

Decreased expression (470):
DDIT4, MSMO1, DCK, HEATR1, COG2, CPNE3, TARBP1, B4GAT1, TIMM9, IARS2, ADI1, CD58, YME1L1, KHDC4, PCCB, TOP2A, AGL, S100A4, TSPAN6, TMEM267, RPS6KA1, ADH5, PRKCD, SKIC2, HMGCS1,
ACBD4, OXCT1, PSME1, HOXA5, ABCF3, CHL1, RPA3, SLC9A8, NRIP1, PRCP, GTPBP8, LDHD, C2CD5, HMG20B, PPIC, INSIG1, CLPX, FPGS, TCTA, CEBPA, FGGY, EXTL2, MOAP1, TSC22D3, BTN3A1,
SULT1A2, CDK1, ZNF451, HMGCR, CASC3, ORAI3, EXOC1, FBXO34, NUP133, TMEM186, ALDH3A2, CBR4, SEMA4D, TRPC4AP, SREBF1, IFIT5, MRPS30, ATMIN, PIK3C2B, MYO5C, SNX2, SUV39H1, CRTAP, MX2, ABCB6,
CISD1, TFB2M, TOMM70, TSNAX, CGRRF1, ATRIP, TRIM52, CST3, REPIN1, SYNE2, ADAR, LYRM1, MFN1, CREG1, AFG3L2, IDI1, RHOT1, P4HTM, DENND2D, ITGB8, TMPRSS11D, EHHADH, G3BP1, TRAPPC8, NAMPT,
PGM1, DCAF8, NFKBIA, PISD, POLR2M, CYFIP2, NPR1, USP19, WDR5B, NUDT6, CR2, SLC35A5, TMEM187, CLTC, INTS3, BBS4, SDHD, PLS1, PSRC1, ACAP2, NIPSNAP1, XPO1, NLRP4, MSL1, EPHA1,
NIPSNAP2, MFF, CD320, NEK7, SUCLG2, RNPEP, UBXN2B, NPEPPS, UQCRFS1, PCYT2, INTS14, TSKU, ABI3BP, PRUNE1, GOLPH3L, COG7, NNT, PALB2, HIF1A, SHPK, PRR15L, USP14, IDH1, EPRS1, DMXL1,
CMTR1, CD46, UFL1, PANK3, PRDX5, HACL2, PEX12, TRIM6-TRIM34, LOC124907090, TCTN1, FPGT, HADH, GOLGB1, RETREG3, NHLRC2, PPA2, ITGA7, WRAP73, BTN3A2, EPS15, PROS1, AKAP10, TDRD7, GIT1, FCER2,
MRPS27, TNFAIP2, CSK, SPTSSA, KAT8, STK11, RCOR3, FAM8A1, ASAH1, ELOVL6, SUOX, SDR39U1, CCNB2, ZNF76, AP5M1, NCOA4, FAM111A, TIPRL, HMGN4, KANSL1, NECAB3, CXCR2, CABIN1, TMEM231, ALG6,
TRAP1, SLC27A5, LAMTOR3, BNIP3L, ATP6V1A, BLVRB, LRBA, PCMTD2, HOXB3, EIF4EBP3, ANGEL1, KIF14, PTER, TMEM168, ICE1, DAAM1, CTSO, MTHFD2L, ZNF189, KYAT1, SNUPN, MMUT, IGFBP2, NFIL3, ACADSB,
ARL17B, ERI2, DNPH1, SLC25A2, DPM3, NCAPD2, PUM2, MAP2K5, JADE2, EPM2AIP1, RANBP10, ARHGAP12, GALNT12, SLC35E2B, TGM1, PNPLA3, RBM47, PRMT3, MRPS14, GCLC, ATXN7L3B, UQCC1, CDKN1B, PHKB, CSTF3,
H2AC25, PTK2, ARHGEF11, SDAD1, CDC25B, PRSS8, AHR, RNF123, XPO6, FLOT2, SRP9, PSMB8, GCAT, DNAJC24, SIAH2, VPS26A, FAM114A2, TMEM33, PEX19, FOXO3, SLC30A9, NOC3L, DNAJC13, TFB1M, ANKRD17,
ING4, MINDY1, FAM193B, PCBD1, SPA17, SORL1, PNISR, DCUN1D1, PRKAG1, ATM, URGCP, EAPP, CLOCK, ASPA, AKAP11, PELI2, LCMT2, ST20-MTHFS, BAZ2B, LANCL1, CHIC2, NLRP2B, TASOR, PILRB, TUFM,
KLK6, CYP4F3, ACY1, IFITM3, ZNF322, FRAT2, MVD, CCNA2, NARS1, PPIP5K1, CXCL6, CYP27A1, TBC1D10C, SCAP, SMAD5, HSDL2, COX15, ZNF12, NIP7, CPOX, SPG11, STUB1, PARG, USP18, PTGES,
CCNG1, MAT2A, S100A12, PARP4, NSMCE4A, SDHC, TIRAP, PIGN, ACTMAP, ANKRD10, ACSL3, RBL2, THTPA, MSRB1, SYBU, TLR3, PDF, MNAT1, IFITM2, OXA1L, INTS5, STXBP3, HSD17B11, PSMA4, PIPOX,
UNC50, BBS10, VPS52, GLRX5, TYW2, VPS39, IFT46, ZNF384, SHOC2, MAT2B, DHRS11, SYPL1, AUH, PIGV, PIGF, CRYL1, SLC29A2, SUB1, SKAP2, MGST2, ARHGAP9, MYO18A, KCTD3, ALDH3A1, HERC6,
FASTKD1, KLHDC2, CDC23, MPPE1, TTC38, NPIPB5, FBXO46, CLDND1, GNPAT, DNM1, RXRA, FZD4, UBXN6, PAXIP1, UBE2H, DDX60, SKP1, OSBPL8, MRPL34, ZNF318, APOLD1, LRRC20, NUBPL, PMS1, TLK2,
GYS1, ZNF148, METTL4, DAG1, SORT1, ZNF226, RNF139, LPAR2, TRAPPC11, LTN1, RAB5IF, TMEM80, LYPLA1, MARCHF7, PAIP1, PTAFR, ICE2, ABHD10, MTREX, CKAP5, NEK9, MPZL1, TK2, COASY, FOXC1,
DHCR7, MZF1, LAMC1, TMEM135, USP33, GPC3, CAVIN2, MXI1, CDK4, GPSM3, ETV4, CPT2, TUBGCP4, KAT2A, CEP192, ITGAE, SLC41A3, CEP350, FBXO7, MKLN1, UGT2B17, ZNF83, MGAM, AGAP4, DSN1,
RNF44, SSBP2, KCNE4, RAB3GAP2, PTPRZ1, ADNP, CIC, DGAT1, FBXL2, HDHD3, NME5, ACP6, LOC124907837, GSTK1, ISCU, FUT3, SPATA6, CRBN, SERF1A, KDM5A
